Organism: Homo sapiens
Source: Enrichr library LINCS L1000 Chem Pert
Set type: genes differentially expressed after treatment with a drug or compound
Resource: https://clue.io/

Up-regulated or higher (102):
- RELB (RELB proto-oncogene, NF-kB subunit)
- RASA1 (RAS p21 protein activator 1)
- P4HA2 (prolyl 4-hydroxylase subunit alpha 2)
- NFKB2 (nuclear factor kappa B subunit 2)
- XK (X-linked Kx blood group antigen, Kell and VPS13A binding protein)
- CEP72 (centrosomal protein 72)
- PAGR1 (PAXIP1 associated glutamate rich protein 1)
- CASQ2 (calsequestrin 2)
- ATP6AP2 (ATPase H+ transporting accessory protein 2)
- ALAS1 (5'-aminolevulinate synthase 1)
- ATP6V0E1 (ATPase H+ transporting V0 subunit e1)
- AIRIM (AFG2 interacting ribosome maturation factor)
- ATXN2L (ataxin 2 like)
- DYNLL1 (dynein light chain LC8-type 1)
- LILRB3 (leukocyte immunoglobulin like receptor B3)
- ZNF862 (zinc finger protein 862)
- RAB3GAP2 (RAB3 GTPase activating non-catalytic protein subunit 2)
- NPTN (neuroplastin)
- CDS2 (CDP-diacylglycerol synthase 2)
- GULP1 (GULP PTB domain containing engulfment adaptor 1)
- DST (dystonin)
- FGFR4 (fibroblast growth factor receptor 4)
- BAP1 (BRCA1 associated deubiquitinase 1)
- MAP3K4 (mitogen-activated protein kinase kinase kinase 4)
- EI24 (EI24 autophagy associated transmembrane protein)
- FSHB (follicle stimulating hormone subunit beta)
- NIBAN1 (niban apoptosis regulator 1)
- CDKN2A (cyclin dependent kinase inhibitor 2A)
- NFE2L2 (NFE2 like bZIP transcription factor 2)
- ERBB3 (erb-b2 receptor tyrosine kinase 3)
- PLEKHM1 (pleckstrin homology and RUN domain containing M1)
- AHCYL2 (adenosylhomocysteinase like 2)
- ACOX1 (acyl-CoA oxidase 1)
- ODR4 (odr-4 GPCR localization factor homolog)
- HSP90AA1 (heat shock protein 90 alpha family class A member 1)
- HNRNPL (heterogeneous nuclear ribonucleoprotein L)
- ANP32A (acidic nuclear phosphoprotein 32 family member A)
- MINDY1 (MINDY lysine 48 deubiquitinase 1)
- CYP2A7 (cytochrome P450 family 2 subfamily A member 7)
- CCNA2 (cyclin A2)
- GHR (growth hormone receptor)
- MPC2 (mitochondrial pyruvate carrier 2)
- TMT1A (thiol methyltransferase 1A)
- BHMT2 (betaine--homocysteine S-methyltransferase 2)
- ELK1 (ETS transcription factor ELK1)
- CRH (corticotropin releasing hormone)
- MCOLN1 (mucolipin TRP cation channel 1)
- GK (glycerol kinase)
- CCND2 (cyclin D2)
- CDYL (chromodomain Y like)
- DCTD (dCMP deaminase)
- LHX1 (LIM homeobox 1)
- FAM182B (family with sequence similarity 182 member B)
- CHIT1 (chitinase 1)
- C9ORF38
- SLC17A7 (solute carrier family 17 member 7)
- CLDN18 (claudin 18)
- APOE (apolipoprotein E)
- LSM14A (LSM14A mRNA processing body assembly factor)
- CDK10 (cyclin dependent kinase 10)
- NUP93 (nucleoporin 93)
- ACOT9 (acyl-CoA thioesterase 9)
- CLCN7 (Cl-/H+ antiporter 7)
- DAG1 (dystroglycan 1)
- GOLGA1 (golgin A1)
- DUSP3 (dual specificity phosphatase 3)
- MYNN (myoneurin)
- ACAT2 (acetyl-CoA acetyltransferase 2)
- VCAM1 (vascular cell adhesion molecule 1)
- BNIP3 (BCL2 interacting protein 3)
- GNAI2 (G protein subunit alpha i2)
- SLC35B1 (solute carrier family 35 member B1)
- REX1BD (required for excision 1-B domain containing)
- CCKBR (cholecystokinin B receptor)
- PMEPA1 (prostate transmembrane protein, androgen induced 1)
- CD164 (CD164 molecule)
- CCNA1 (cyclin A1)
- GUCY1B1 (guanylate cyclase 1 soluble subunit beta 1)
- ZNF91 (zinc finger protein 91)
- PBX1 (PBX homeobox 1)
- JAG2 (jagged canonical Notch ligand 2)
- CMPK1 (cytidine/uridine monophosphate kinase 1)
- AFM (afamin)
- PPP1R3D (protein phosphatase 1 regulatory subunit 3D)
- TCF20 (transcription factor 20)
- NOTCH1 (notch receptor 1)
- ECEL1 (endothelin converting enzyme like 1)
- TAF7L (TATA-box binding protein associated factor 7 like)
- CNOT8 (CCR4-NOT transcription complex subunit 8)
- NFIB (nuclear factor I B)
- KCNK10 (potassium two pore domain channel subfamily K member 10)
- C1QB (complement C1q B chain)
- APBA1 (amyloid beta precursor protein binding family A member 1)
- ANKRD26 (ankyrin repeat domain 26)
- GUCY1B2 (guanylate cyclase 1 soluble subunit beta 2 (pseudogene))
- COL1A1 (collagen type I alpha 1 chain)
- FBXO24 (F-box protein 24)
- ATP6V0A2 (ATPase H+ transporting V0 subunit a2)
- PLXND1 (plexin D1)
- KLHL35 (kelch like family member 35)
- PIN1 (peptidylprolyl cis/trans isomerase, NIMA-interacting 1)
- CPNE3 (copine 3)

Down-regulated or lower (131):
AASDHPPT, AASS, ACTL6B, ACTN4, ACVR1, ADAM11, ADAM28, ADGRE3, ADGRE5, AGER, AIMP2, ALDOB, ALX3, ANKRD12, ARAP2, ATP2C1, ATP6V1D, AURKA, B3GALT1, BHLHE40, BLCAP, BLK, BNC2, BSPRY, C3,
CACNG2, CAD, CALCA, CASKIN2, CCL5, CCNP, CD320, CD81, CDHR1, CDKN1C, CENPM, CFLAR, CHD3, CHRNA4, CLCA1, CLN3, CNOT7, COA1, CRB1, CROCCP3, CRY2, CTAG2, CUL4B, CUL5, CYLD,
CYP1A1, DBP, DDX3X, DEGS1, DIRAS3, DMAC2L, DSCC1, DSP, DUSP3, EFNA4, EHD1, EHMT1, EIF1AX, ELF4, ELK4, EP300, EPRS1, ERAP1, ERGIC3, ERLIN1, ERVMER34-1, FAM149A, FBXO11, FDFT1, FOXD2,
FOXF1, FUBP1, GABRR2, GAPDH, GHITM, GLP1R, GPAA1, HAX1, HFE, HLA-DMA, IL17RC, IPO9, JMJD6, KCND3, KXD1, LINC01565, METTL4, MSH6, MVB12B, MYL9, NAV2, NOC2L, NOSIP, NRIP3, PGGT1B,
PIGB, PIGH, POLD4, POP4, PPP1CA, PSMC6, RFC2, RFX5, RPAP1, SGF29, SH3BP5, SHB, SLC25A46, SMNDC1, STAT5B, TAF6, TMCO1, TMEM258, TSKU, TSPAN4, UBE2L6, UBE3C, USP14, UTP25, VAT1,
VPS72, ZDHHC6, ZSCAN2, ZSCAN5A, ZSWIM1, ZWILCH

Gene set: CPC011 A549 24H-vorinostat-10.0
